# AB-15-FB25_0.01uM

Organism: Homo sapiens
Source: Harmonizome dataset NIBR DRUG-seq U2OS MoA Box Gene Expression Profiles
Set type: drug perturbation
Association: gene-drug perturbation associations by differential expression of gene following drug perturbation
Measurement: gene expression by RNA-seq

Dose=0.01uM, Labetalol, beta-Adrenoceptor Antagonists;alpha-Adrenoceptor Antagonists targeting ADRA1B, ADRA1A, ADRB1 (Novartis, 3869)

Increased expression (1):
- COL28A1 (collagen type XXVIII alpha 1 chain)

Link: https://pubchem.ncbi.nlm.nih.gov/compound/3869
